Organism: Homo sapiens
Source: Harmonizome dataset CMAP Signatures of Differentially Expressed Genes for Small Molecules
Set type: small molecule perturbation
Association: gene-small molecule associations by differential expression of gene following small molecule perturbation
Measurement: gene expression by microarray

Increased expression (99):
ACE, ADAM7, AIPL1, AKR7A3, APBA3, ARMCX4, ASIC1, CACNG4, CASP1, CBX8, CD19, CIDEB, CLTCL1, CLUHP3, CNNM1, CSF1R, CSF2RA, CSHL1, DDN, DDR2, DNAAF1, DTNB, DUS2, FAM149B1, FCMR,
FGFR1, GALK1, GLP1R, GM2A, GPR4, H3C8, HCFC1R1, HLA-DRB4, HLCS, HOXD1, HPS1, KLK10, KMT5A, KRT19P2, LGALS4, LINC00260, LRP3, LRRN2, LTBP4, LY6D, MCCC2, MCTP1, MFGE8, MFSD6, MMP16,
MTCL2, MTSS2, MUC3A, MXRA8, MYL10, MYL11, MYRF, NADK, NNAT, P2RY6, PARVB, PCDH12, POU1F1, PSG4, PSMB1, PTGDR2, PTGES, RHOT2, RIBC2, RIMS3, ROR1, RPL23AP32, RUNX1, SCNN1A, SLC1A4,
SLC22A1, SLC30A5, SLC9A2, SMARCA4, SNAPC2, ST6GALNAC4, STON1, SUGP1, SULT1A2, SWAP70, TBC1D30, TEF, TJP3, TRIM66, VPS13A, VPS33A, WDR25, ZKSCAN1, ZMYM5, ZMYND8, ZNF444, ZNF675, ZNF76, ZSCAN26

Decreased expression (98):
ACOT8, ACYP1, APH1B, ASB13, B3GNT3, BCKDHA, BRAF, CBY1, CCDC88C, CDK9, CHMP6, CPSF7, CRISPLD2, CSAD, CSGALNACT2, DCLRE1A, DMBT1, DNAJC3, DNMBP, DSN1, EGF, EIF2AK3, EPN3, ERCC6, ESF1,
ETAA1, F8, FAM169A, FIP1L1, FKBP14, FLCN, FZD3, GNB1L, GPATCH1, GRWD1, HMBOX1, HOXA1, HSPB8, KATNBL1, KBTBD4, KIAA0753, LIAS, LPAR6, LRRC42, LSR, MAGT1, MBIP, MOXD1, MRPL28, MTERF1,
MTMR6, NBEA, NFE2L3, NFKBIE, OSBPL11, OSTF1, PARD6A, PAXIP1, PDP1, PEX26, PIK3CA, PITPNM1, PLCB3, PLSCR4, PPBP, PRKX, PRMT7, PTPN6, PXDC1, RAB33B, RCAN3, REEP4, RELB, RIC8B, RPRD2,
RSRC1, RUFY2, SH2D2A, SLC17A5, SLC1A3, SMPDL3A, SPIN1, STAG3, SYNE2, TASP1, TCTN1, TICAM1, TM7SF3, TOR4A, UBE2NL, VASP, XRCC2, ZBTB10, ZMAT5, ZNF204P, ZNF571, ZNF669, ZNF83

Gene set: acetylsalicylsalicylic acid-2061
